Gene list: NRL
Species: Homo sapiens
Database: Harmonizome dataset CM4AI KOLF21J CRISPRi Gene Perturbation Atlas
Description: neural retina leucine zipper. This gene encodes a basic motif-leucine zipper transcription factor of the Maf subfamily. The encoded protein is conserved among vertebrates and is a critical intrinsic regulator of photoceptor development and function. Mutations in this gene have been associated with retinitis pigmentosa and retinal degenerative diseases. [provided by RefSeq, Jul 2008] (NCBI Entrez Gene Database, 4901)
Set type: gene perturbation
Association: gene-gene perturbation associations by differential expression of gene A following perturbation of gene B
Measurement: gene expression by RNA-seq

Increased expression (313):
KLHL35, PNMA5, OSR2, DUSP10, GJB1, LMO1, HBA1, TUBB1, GRIA2, FAM86B2, SLC39A5, SLC39A4, C11orf87, CNTNAP4, DPEP2, PCDHB9, SIX6, TMPRSS11A, HRH1, IL11RA, NOTO, FAM167A, SLC26A4, ALOX15, KLRK1,
CYP2E1, BTC, CD160, NRROS, POSTN, GSG1, TNFSF4, EVPL, IL18R1, KIAA1755, BTBD19, HRG, GPT, CLEC2B, IRX1, WNT5A, TNMD, TMEM213, SPHK1, TMC8, MYO16, BSX, C3orf22, C9orf152, KIAA2012,
CPB1, SUSD5, LRTM3, TMEM121, NT5E, OXT, MMP20, ATOH7, SHBG, SLC22A16, CATSPERT, SIM1, HEY1, ASB11, PKD2L1, SLC2A7, TMPRSS3, IGSF22, OR52E5, TRPA1, MLANA, FAM107A, PRG3, MYH6, CAPN9,
UNC93A, DRC5, ZC3H11C, SAXO4, RHEX, SERTM2, TAFA3, LORICRIN, SMIM38, PWWP3B, DERPC, CCDC9B, GBP3, ABCB11, HAL, TIMD4, TMCO2, PTP4A1, IL31RA, MEDAG, ERVFRD-1, CLDN9, VIT, TLE6, PCDHB14,
PCDHA3, OR2A25, FRMD7, NPIPB9, TACSTD2, DMBX1, SAMD11, IL1RN, IL1R2, CNTFR, CCR4, FOXI2, GJD3, TBX3, APOBEC4, TLR2, NHLRC4, OVOL3, FPR2, KRTAP8-1, PALMD, FAM177B, C11orf16, KCNF1, CYP4F22,
HTR1E, CDH10, MRAP, CYS1, TRIM58, COX6A2, WNT7B, MUC16, VWA3A, CTAGE1, CRYBB3, LRRC43, ARHGAP20, DNAJB13, MRGPRE, ERICH4, RNF112, LCNL1, HSD17B13, HCRT, C11orf91, ETNPPL, AQP4, DPRX, IL40,
TTC16, LRRC25, NYX, LGALS12, POMT2, ADAP1, ADCY4, EVI2B, SRD5A2, GOLGA8J, GOLGA8R, CCDC177, CCDC175, EIF4E1B, HMGB4, CSF1R, MUC7, MOB3C, FGR, RIPPLY3, ARL13A, C7orf33, DLX6, NT5C1B, GPR146,
PRTN3, HIGD2B, PLCD4, TMPPE, KCNK7, FAM25C, CMTM5, AZIN2, RTN4RL1, DUSP26, OR1B1, BOLL, WFIKKN2, FSTL3, CLPSL1, COL22A1, CETP, EBF1, TMIGD2, C5AR1, PADI1, COPZ2, AGBL4, CARD9, NUTM2A,
SLC30A10, PRAM1, FITM1, SYTL4, WDFY4, ESAM, PPM1M, KRTDAP, CCDC68, SACK1A, LYST, GDPGP1, TMEM37, KMT2E, PTPN9, ZFAND4, KIF1B, MCMDC2, FKBP2, GBE1, SLC7A9, POM121L2, PBX3, PAN2, SH3BP5L,
ATP5MC1, PLIN3, ECEL1, DCAF12L1, PATL2, SDHAF4, PEX16, GPATCH2, SCD, SNAPIN, UCHL5, XYLT2, PHIP, ARHGEF10, NKAIN4, AGBL3, ZNF638, MOCS3, LIN7A, GAP43, POLR3GL, TOP1, KLHL15, SNX25, NUMBL,
ALDH3A2, RPL4, CUL9, LENG8, GCC2, RPAP1, PIP5K1C, ABCG1, ZBED5, CDK1, GLYCTK, PEX11G, ARHGAP30, TCEAL5, TENT5C, FRS3, CRYAB, H4C2, GPRASP1, IFT70A, CHST1, VSTM2B, ZNF562, ADAT1, MAP1S,
TIPRL, CCNYL1, MECOM, CPS1, KNOP1, ENDOD1, SEC62, SLC30A7, RPS26, ELMOD3, SNRPB2, USF1, RAB15, DOK5, SLC25A10, MT1G, PALLD, YTHDC1, KRCC1, SLC7A7, ZNF141, ETV3, SH3BGR, RBPMS, COA7,
BPGM, RCBTB2, SOX10, ANLN, THRB, ZNF488, CCDC102A, STAG2, ZNF564, KPTN, SNN, TWNK, TBCD

Decreased expression (149):
ITGA4 CRHR2 RFESD KLHL5 LCA5L GLB1L2 CERCAM B3GNT4 BTBD17 SEPTIN5 PSMC6 TMEM130 SMKR1 EFCAB8 ZDHHC11B IGFBP7 SLC5A2 POMC NCR3LG1 GPR20 NWD1 EYA4 SYTL3 MGARP EPHB3
FBLN7 TNS2 MEI1 COL11A2 ADRB2 MSC PRB3 TBX6 GLRB FAM186B PIWIL2 TMEM31 RASD2 LAT PCDHGA9 GPR149 CCNP RPS21-DT MYH15 NICN1 TMEM204 LOC114841035 GAPDHS IRF7 CCDC184
ALOXE3 OR2F1 LCN2 COL6A3 PMS2 E2F3 MSRB2 PRKCA PRPF4 EIF3CL VEGFC ENPP4 HYPK AKAP6 PTPRE RAB24 ACD RAB7A KLHL8 NHLRC3 ROBO3 TNIP1 ZIM3 CCDC30 ACSM3
F13A1 BMPR2 CACNG6 GALC RRP36 QRFPR BEND5 ZNF470 TMPO AUNIP WDFY2 PSAT1 ALDH9A1 CYP2U1 CASP9 TTYH1 ACTC1 ZNF292 EIF3K CEP170 PIP4K2C PRKCG NCLN AFG1L HPN
CTSD TIGD2 UAP1L1 SLC2A4 NEK4 TRNP1 ARL9 WASF3 SNRNP35 POGLUT3 DDT ACYP2 RAB27B L3MBTL2 ARHGAP25 KIAA0930 CDH7 UBL7 PIDD1 WDR35 ZNF284 ABCF3 PPARG CA5B ATRIP
CORO2A BAP1 NAE1 SMARCA1 KRI1 PFKM CDC50A AGPAT4 LARS2 ARL6IP5 ELF3 IFNGR2 SEC16A TRIM61 TNFRSF12A PIERCE1 TBP NSL1 UBL4A QRICH2 CTHRC1 FTO ZNF85 NLGN2
